# Pexidartinib (hydrochloride)_LOX-IMVI

Organism: Homo sapiens
Source: Harmonizome dataset Tahoe Therapeutics Tahoe 100M Perturbation Atlas
Set type: drug perturbation
Association: gene-drug perturbation associations by differential expression of gene following drug perturbation
Measurement: gene expression by RNA-seq

Pexidartinib (hydrochloride) perturbation in LOX-IMVI cell line (Tahoe Therapeutics)

Increased expression (100):
- DTNA (dystrobrevin alpha)
- CD109 (CD109 molecule)
- EEF2 (eukaryotic translation elongation factor 2)
- NDRG1 (N-myc downstream regulated 1)
- GBE1 (1,4-alpha-glucan branching enzyme 1)
- KLF7 (KLF transcription factor 7)
- GPC6 (glypican 6)
- EFNA5 (ephrin A5)
- NUP58 (nucleoporin 58)
- PBX3 (PBX homeobox 3)
- FLNA (filamin A)
- ELL2 (elongation factor for RNA polymerase II 2)
- SERPINE1 (serpin family E member 1)
- PLOD2 (procollagen-lysine,2-oxoglutarate 5-dioxygenase 2)
- NALF1 (NALCN channel auxiliary factor 1)
- SPAG9 (sperm associated antigen 9)
- PPFIBP1 (PPFIB scaffold protein 1)
- ZNF292 (zinc finger protein 292)
- UBA6 (ubiquitin like modifier activating enzyme 6)
- FNDC3B (fibronectin type III domain containing 3B)
- MALT1 (MALT1 paracaspase)
- PCBP2 (poly(rC) binding protein 2)
- RPS2 (ribosomal protein S2)
- UAP1 (UDP-N-acetylglucosamine pyrophosphorylase 1)
- KLF6 (KLF transcription factor 6)
- ATP13A3 (ATPase 13A3)
- MSN (moesin)
- ITGB1 (integrin subunit beta 1)
- P4HA1 (prolyl 4-hydroxylase subunit alpha 1)
- HOOK2 (hook microtubule tethering protein 2)
- MDM2 (MDM2 proto-oncogene)
- SPRED1 (sprouty related EVH1 domain containing 1)
- CDK19 (cyclin dependent kinase 19)
- MXI1 (MAX interactor 1, dimerization protein)
- ROBO1 (roundabout guidance receptor 1)
- PRELID2 (PRELI domain containing 2)
- APBB2 (amyloid beta precursor protein binding family B member 2)
- KLF10 (KLF transcription factor 10)
- PEG10 (paternally expressed 10)
- ARHGAP21 (Rho GTPase activating protein 21)
- CXCL8 (C-X-C motif chemokine ligand 8)
- ERO1A (endoplasmic reticulum oxidoreductase 1 alpha)
- CCNL1 (cyclin L1)
- LSAMP (limbic system associated membrane protein)
- CDC73 (cell division cycle 73)
- NCKAP1 (NCK associated protein 1)
- EYA1 (EYA transcriptional coactivator and phosphatase 1)
- RARB (retinoic acid receptor beta)
- TANC2 (tetratricopeptide repeat, ankyrin repeat and coiled-coil containing 2)
- GLS2 (glutaminase 2)
- VEZT (vezatin, adherens junctions transmembrane protein)
- ADGRB3 (adhesion G protein-coupled receptor B3)
- PLIN2 (perilipin 2)
- KMT2E (lysine methyltransferase 2E (inactive))
- HELZ (helicase with zinc finger)
- ARRDC3 (arrestin domain containing 3)
- MBNL1 (muscleblind like splicing regulator 1)
- ARID1A (AT-rich interaction domain 1A)
- TEAD1 (TEA domain transcription factor 1)
- PABPC1 (poly(A) binding protein cytoplasmic 1)
- RAB8B (RAB8B, member RAS oncogene family)
- PHC3 (polyhomeotic homolog 3)
- RUNX1 (RUNX family transcription factor 1)
- YEATS2 (YEATS domain containing 2)
- TOP2A (DNA topoisomerase II alpha)
- NRP2 (neuropilin 2)
- PICALM (phosphatidylinositol binding clathrin assembly protein)
- HIPK3 (homeodomain interacting protein kinase 3)
- KCMF1 (potassium channel modulatory factor 1)
- RB1CC1 (RB1 inducible coiled-coil 1)
- REV3L (REV3 like, DNA directed polymerase zeta catalytic subunit)
- SMAD3 (SMAD family member 3)
- MYOF (myoferlin)
- CFAP20DC (CFAP20 domain containing)
- PRKCE (protein kinase C epsilon)
- SLC2A1 (solute carrier family 2 member 1)
- SPATS2L (spermatogenesis associated serine rich 2 like)
- WDR26 (WD repeat domain 26)
- MIDEAS (mitotic deacetylase associated SANT domain protein)
- NLGN1 (neuroligin 1)
- FGFR1 (fibroblast growth factor receptor 1)
- FRMD6 (FERM domain containing 6)
- ZFC3H1 (zinc finger C3H1-type containing)
- ZMYM2 (zinc finger MYM-type containing 2)
- BCKDHB (branched chain keto acid dehydrogenase E1 subunit beta)
- HSPA8 (heat shock protein family A (Hsp70) member 8)
- FLNB (filamin B)
- RBM26 (RNA binding motif protein 26)
- ZEB2 (zinc finger E-box binding homeobox 2)
- ANKRD12 (ankyrin repeat domain 12)
- KDM7A (lysine demethylase 7A)
- DST (dystonin)
- EGLN1 (egl-9 family hypoxia inducible factor 1)
- EPB41L2 (erythrocyte membrane protein band 4.1 like 2)
- DGKD (diacylglycerol kinase delta)
- ABCA1 (ATP binding cassette subfamily A member 1)
- PTBP2 (polypyrimidine tract binding protein 2)
- RAB6A (RAB6A, member RAS oncogene family)
- CHSY1 (chondroitin sulfate synthase 1)
- LDHA (lactate dehydrogenase A)

Decreased expression (100):
- GAPDH (glyceraldehyde-3-phosphate dehydrogenase)
- VIM (vimentin)
- AKAP12 (A-kinase anchoring protein 12)
- RPS6 (ribosomal protein S6)
- AHNAK (AHNAK nucleoprotein)
- PTMA (prothymosin alpha)
- TMSB10 (thymosin beta 10)
- TPT1 (tumor protein, translationally-controlled 1)
- PRKG1 (protein kinase cGMP-dependent 1)
- HSPA5 (heat shock protein family A (Hsp70) member 5)
- SAMD3 (sterile alpha motif domain containing 3)
- SMURF2 (SMAD specific E3 ubiquitin protein ligase 2)
- PLEKHA5 (pleckstrin homology domain containing A5)
- SDCCAG8 (SHH signaling and ciliogenesis regulator SDCCAG8)
- RPLP1 (ribosomal protein lateral stalk subunit P1)
- PHACTR1 (phosphatase and actin regulator 1)
- NTM (neurotrimin)
- RPL8 (ribosomal protein L8)
- RPL19 (ribosomal protein L19)
- RPL12 (ribosomal protein L12)
- ADAMTS6 (ADAM metallopeptidase with thrombospondin type 1 motif 6)
- RPLP2 (ribosomal protein lateral stalk subunit P2)
- NAP1L1 (nucleosome assembly protein 1 like 1)
- RPS13 (ribosomal protein S13)
- PTK2 (protein tyrosine kinase 2)
- HSP90B1 (heat shock protein 90 beta family member 1)
- CAVIN1 (caveolae associated protein 1)
- EGR1 (early growth response 1)
- KCNQ5 (potassium voltage-gated channel subfamily Q member 5)
- FTL (ferritin light chain)
- RPS27A (ribosomal protein S27a)
- RPS8 (ribosomal protein S8)
- CDH13 (cadherin 13)
- RPS25 (ribosomal protein S25)
- PTPRK (protein tyrosine phosphatase receptor type K)
- RPS21 (ribosomal protein S21)
- RPL34 (ribosomal protein L34)
- RPS24 (ribosomal protein S24)
- FOXP1 (forkhead box P1)
- KCNMA1 (potassium calcium-activated channel subfamily M alpha 1)
- SRGAP1 (SLIT-ROBO Rho GTPase activating protein 1)
- TPM4 (tropomyosin 4)
- PTCHD4 (patched domain containing 4)
- RPS19 (ribosomal protein S19)
- EXT1 (exostosin glycosyltransferase 1)
- RPL35A (ribosomal protein L35a)
- ASH1L (ASH1 like histone lysine methyltransferase)
- ACTG1 (actin gamma 1)
- PARD3 (par-3 family cell polarity regulator)
- RPL31 (ribosomal protein L31)
- HSP90AA1 (heat shock protein 90 alpha family class A member 1)
- RPL38 (ribosomal protein L38)
- CALD1 (caldesmon 1)
- ABL2 (ABL proto-oncogene 2, non-receptor tyrosine kinase)
- CDK6 (cyclin dependent kinase 6)
- C2CD2 (C2 calcium dependent domain containing 2)
- RPL36A (ribosomal protein L36a)
- H1-0 (H1.0 linker histone)
- RPS23 (ribosomal protein S23)
- RPL32 (ribosomal protein L32)
- ADAM19 (ADAM metallopeptidase domain 19)
- RPLP0 (ribosomal protein lateral stalk subunit P0)
- EIF4G3 (eukaryotic translation initiation factor 4 gamma 3)
- RIGI (RNA sensor RIG-I)
- RPL11 (ribosomal protein L11)
- ZFAND3 (zinc finger AN1-type containing 3)
- KYNU (kynureninase)
- YBX3 (Y-box binding protein 3)
- ZNF804A (zinc finger protein 804A)
- INTS6 (integrator complex subunit 6)
- IER3 (immediate early response 3)
- PTPRG (protein tyrosine phosphatase receptor type G)
- RPL36 (ribosomal protein L36)
- RPL23 (ribosomal protein L23)
- SP100 (SP100 nuclear body protein)
- NUCKS1 (nuclear casein kinase and cyclin dependent kinase substrate 1)
- DOCK4 (dedicator of cytokinesis 4)
- ASTN2 (astrotactin 2)
- GNB1 (G protein subunit beta 1)
- BRIP1 (BRCA1 interacting DNA helicase 1)
- RPL27A (ribosomal protein L27a)
- CUX1 (cut like homeobox 1)
- MSANTD3 (Myb/SANT DNA binding domain containing 3)
- RPL7A (ribosomal protein L7a)
- MYO10 (myosin X)
- TM4SF1 (transmembrane 4 L six family member 1)
- ALCAM (activated leukocyte cell adhesion molecule)
- SIPA1L1 (signal induced proliferation associated 1 like 1)
- RPS14 (ribosomal protein S14)
- MT2A (metallothionein 2A)
- RPS16 (ribosomal protein S16)
- RPL26 (ribosomal protein L26)
- RPS15 (ribosomal protein S15)
- RPS29 (ribosomal protein S29)
- RPL35 (ribosomal protein L35)
- FN1 (fibronectin 1)
- ANK3 (ankyrin 3)
- RPS11 (ribosomal protein S11)
- KIAA1217 (KIAA1217)
- RPS10 (ribosomal protein S10)
